Organism: Homo sapiens
Source: Harmonizome dataset Tahoe Therapeutics Tahoe 100M Perturbation Atlas
Set type: drug perturbation
Association: gene-drug perturbation associations by differential expression of gene following drug perturbation
Measurement: gene expression by RNA-seq

Increased expression (100):
- APOB (apolipoprotein B)
- SERPINE1 (serpin family E member 1)
- C3 (complement C3)
- SERPINA1 (serpin family A member 1)
- FN1 (fibronectin 1)
- SPTBN1 (spectrin beta, non-erythrocytic 1)
- ELL2 (elongation factor for RNA polymerase II 2)
- GPAM (glycerol-3-phosphate acyltransferase, mitochondrial)
- DSPP (dentin sialophosphoprotein)
- LRRTM4 (leucine rich repeat transmembrane neuronal 4)
- NKD1 (NKD inhibitor of Wnt signaling pathway 1)
- MAP4K4 (mitogen-activated protein kinase kinase kinase kinase 4)
- EEF2 (eukaryotic translation elongation factor 2)
- TIMP1 (TIMP metallopeptidase inhibitor 1)
- LRMDA (leucine rich melanocyte differentiation associated)
- ITPR2 (inositol 1,4,5-trisphosphate receptor type 2)
- ITGA2 (integrin subunit alpha 2)
- MBNL3 (muscleblind like splicing regulator 3)
- NPM1 (nucleophosmin 1)
- HSP90B1 (heat shock protein 90 beta family member 1)
- SRRM2 (serine/arginine repetitive matrix 2)
- PEG3 (paternally expressed 3)
- CCL20 (C-C motif chemokine ligand 20)
- RALGAPA2 (Ral GTPase activating protein catalytic subunit alpha 2)
- DOCK4 (dedicator of cytokinesis 4)
- RPS6 (ribosomal protein S6)
- TRIM26 (tripartite motif containing 26)
- PRELID2 (PRELI domain containing 2)
- LCOR (ligand dependent nuclear receptor corepressor)
- SVIL (supervillin)
- EIF3A (eukaryotic translation initiation factor 3 subunit A)
- ARHGAP9 (Rho GTPase activating protein 9)
- CEMIP2 (cell migration inducing hyaluronidase 2)
- CFB (complement factor B)
- SLC6A14 (solute carrier family 6 member 14)
- UBC (ubiquitin C)
- RPS12 (ribosomal protein S12)
- MAN1A1 (mannosidase alpha class 1A member 1)
- YAP1 (Yes1 associated transcriptional regulator)
- NFIA (nuclear factor I A)
- VPS54 (VPS54 subunit of GARP complex)
- IGFBP1 (insulin like growth factor binding protein 1)
- MKI67 (marker of proliferation Ki-67)
- ITGA1 (integrin subunit alpha 1)
- CRLS1 (cardiolipin synthase 1)
- OSMR (oncostatin M receptor)
- TBC1D5 (TBC1 domain family member 5)
- DOCK5 (dedicator of cytokinesis 5)
- GOLGA4 (golgin A4)
- ZNF292 (zinc finger protein 292)
- WWC2 (WW and C2 domain containing 2)
- GAPDH (glyceraldehyde-3-phosphate dehydrogenase)
- RPL3 (ribosomal protein L3)
- TNFSF14 (TNF superfamily member 14)
- MBD5 (methyl-CpG binding domain protein 5)
- CSNK1A1 (casein kinase 1 alpha 1)
- PTK2 (protein tyrosine kinase 2)
- PTMA (prothymosin alpha)
- DHRS2 (dehydrogenase/reductase 2)
- CALM2 (calmodulin 2)
- SOS1 (SOS Ras/Rac guanine nucleotide exchange factor 1)
- ACSS3 (acyl-CoA synthetase short chain family member 3)
- RRBP1 (ribosome binding protein 1)
- HLF (HLF transcription factor, PAR bZIP family member)
- TGFBR2 (transforming growth factor beta receptor 2)
- LUC7L3 (LUC7 like 3 pre-mRNA splicing factor)
- OGA (O-GlcNAcase)
- DNAJC5 (DnaJ heat shock protein family (Hsp40) member C5)
- ROBO1 (roundabout guidance receptor 1)
- PKP4 (plakophilin 4)
- ABTB3 (ankyrin repeat and BTB domain containing 3)
- FAT1 (FAT atypical cadherin 1)
- HIF1A (hypoxia inducible factor 1 subunit alpha)
- SORL1 (sortilin related receptor 1)
- HNRNPH1 (heterogeneous nuclear ribonucleoprotein H1)
- ICAM1 (intercellular adhesion molecule 1)
- EGLN1 (egl-9 family hypoxia inducible factor 1)
- P4HA1 (prolyl 4-hydroxylase subunit alpha 1)
- FHIT (fragile histidine triad diadenosine triphosphatase)
- PUM2 (pumilio RNA binding family member 2)
- FBXO11 (F-box protein 11)
- CFDP1 (chromatin remodeling protein CFDP1)
- ITIH2 (inter-alpha-trypsin inhibitor heavy chain 2)
- HS2ST1 (heparan sulfate 2-O-sulfotransferase 1)
- CCNL1 (cyclin L1)
- MACF1 (microtubule actin crosslinking factor 1)
- KDM3A (lysine demethylase 3A)
- PCM1 (pericentriolar material 1)
- ALPK2 (alpha kinase 2)
- BPTF (bromodomain PHD finger transcription factor)
- TM4SF1 (transmembrane 4 L six family member 1)
- LAMB1 (laminin subunit beta 1)
- TANC1 (tetratricopeptide repeat, ankyrin repeat and coiled-coil containing 1)
- NCKAP1 (NCK associated protein 1)
- SNTB1 (syntrophin beta 1)
- ASAP2 (ArfGAP with SH3 domain, ankyrin repeat and PH domain 2)
- CALR (calreticulin)
- KDM2A (lysine demethylase 2A)
- TXNRD1 (thioredoxin reductase 1)
- GIGYF2 (GRB10 interacting GYF protein 2)

Decreased expression (100):
- IGF2 (insulin like growth factor 2)
- AKAP12 (A-kinase anchoring protein 12)
- AHSG (alpha 2-HS glycoprotein)
- GPC6 (glypican 6)
- HMGA1 (high mobility group AT-hook 1)
- ASPH (aspartate beta-hydroxylase)
- ERRFI1 (ERBB receptor feedback inhibitor 1)
- GK (glycerol kinase)
- GMDS (GDP-mannose 4,6-dehydratase)
- DLC1 (DLC1 Rho GTPase activating protein)
- SDC4 (syndecan 4)
- ANKRD1 (ankyrin repeat domain 1)
- PDLIM5 (PDZ and LIM domain 5)
- CP (ceruloplasmin)
- PLIN2 (perilipin 2)
- MARCKS (myristoylated alanine rich protein kinase C substrate)
- INTS6 (integrator complex subunit 6)
- APOA2 (apolipoprotein A2)
- ERO1A (endoplasmic reticulum oxidoreductase 1 alpha)
- RPL35A (ribosomal protein L35a)
- RPS24 (ribosomal protein S24)
- TMSB10 (thymosin beta 10)
- FAM107B (family with sequence similarity 107 member B)
- EGR1 (early growth response 1)
- GBE1 (1,4-alpha-glucan branching enzyme 1)
- HSPD1 (heat shock protein family D (Hsp60) member 1)
- AMBP (alpha-1-microglobulin/bikunin precursor)
- LPP (LIM domain containing preferred translocation partner in lipoma)
- PERP (p53 apoptosis effector related to PMP22)
- DTNA (dystrobrevin alpha)
- TIMP2 (TIMP metallopeptidase inhibitor 2)
- ATXN1 (ataxin 1)
- PITPNC1 (phosphatidylinositol transfer protein cytoplasmic 1)
- SRGAP1 (SLIT-ROBO Rho GTPase activating protein 1)
- ARIH1 (ariadne RBR E3 ubiquitin protein ligase 1)
- NPR2 (natriuretic peptide receptor 2)
- GRB10 (growth factor receptor bound protein 10)
- MKLN1 (muskelin 1)
- PLCB1 (phospholipase C beta 1)
- MAGI2 (membrane associated guanylate kinase, WW and PDZ domain containing 2)
- PTPRM (protein tyrosine phosphatase receptor type M)
- PTPRK (protein tyrosine phosphatase receptor type K)
- SLC38A1 (solute carrier family 38 member 1)
- GPC3 (glypican 3)
- LDHA (lactate dehydrogenase A)
- TRIO (trio Rho guanine nucleotide exchange factor)
- LYZ (lysozyme)
- AGAP1 (ArfGAP with GTPase domain, ankyrin repeat and PH domain 1)
- SLC38A2 (solute carrier family 38 member 2)
- SQSTM1 (sequestosome 1)
- NPAS2 (neuronal PAS domain protein 2)
- TMEM123 (transmembrane protein 123)
- PARD3 (par-3 family cell polarity regulator)
- ZFP36L1 (ZFP36 like 1 zinc finger CCCH-type)
- ADAM9 (ADAM metallopeptidase domain 9)
- EXT1 (exostosin glycosyltransferase 1)
- HSPH1 (heat shock protein family H (Hsp110) member 1)
- ZHX2 (zinc fingers and homeoboxes 2)
- FLNB (filamin B)
- EML4 (EMAP like 4)
- SLC9A1 (solute carrier family 9 member A1)
- TPM4 (tropomyosin 4)
- STK17A (serine/threonine kinase 17a)
- HLA-A (major histocompatibility complex, class I, A)
- DIAPH1 (diaphanous related formin 1)
- UGDH (UDP-glucose 6-dehydrogenase)
- RPL9 (ribosomal protein L9)
- NDRG1 (N-myc downstream regulated 1)
- FMNL2 (formin like 2)
- CLIC4 (CLIC family member 4)
- ERN1 (endoplasmic reticulum to nucleus signaling 1)
- IRF2BP2 (interferon regulatory factor 2 binding protein 2)
- ATP10A (ATPase phospholipid transporting 10A (putative))
- RIGI (RNA sensor RIG-I)
- S100P (S100 calcium binding protein P)
- CD63 (CD63 molecule)
- TFPI (tissue factor pathway inhibitor)
- ATF6 (activating transcription factor 6)
- TTC28 (tetratricopeptide repeat domain 28)
- PHLDB2 (pleckstrin homology like domain family B member 2)
- SMURF2 (SMAD specific E3 ubiquitin protein ligase 2)
- GNB1 (G protein subunit beta 1)
- CAMK2N1 (calcium/calmodulin dependent protein kinase II inhibitor 1)
- HPCAL1 (hippocalcin like 1)
- EEPD1 (endonuclease/exonuclease/phosphatase family domain containing 1)
- SLC7A11 (solute carrier family 7 member 11)
- MAP1B (microtubule associated protein 1B)
- ITGA6 (integrin subunit alpha 6)
- CYB5R3 (cytochrome b5 reductase 3)
- ZBTB20 (zinc finger and BTB domain containing 20)
- PGK1 (phosphoglycerate kinase 1)
- CPEB4 (cytoplasmic polyadenylation element binding protein 4)
- MYO1E (myosin IE)
- RBCK1 (RANBP2-type and C3HC4-type zinc finger containing 1)
- MYO6 (myosin VI)
- RPS20 (ribosomal protein S20)
- SCN9A (sodium voltage-gated channel alpha subunit 9)
- KLF6 (KLF transcription factor 6)
- SUPT3H (SPT3 homolog, SAGA and STAGA complex component)
- MT2A (metallothionein 2A)

Set: Daptomycin_HepG2/C3A
Daptomycin perturbation in HepG2/C3A cell line (Tahoe Therapeutics)
